Organism: Homo sapiens
Source: Enrichr library LINCS L1000 Chem Pert
Set type: genes differentially expressed after treatment with a drug or compound
Resource: https://clue.io/

Up-regulated or higher (93):
- ADH5 (alcohol dehydrogenase 5 (class III), chi polypeptide)
- ADRA2A (adrenoceptor alpha 2A)
- ADRA2B (adrenoceptor alpha 2B)
- ALMS1 (ALMS1 centrosome and basal body associated protein)
- AP1S1 (adaptor related protein complex 1 subunit sigma 1)
- ARTN (artemin)
- ATP8A1 (ATPase phospholipid transporting 8A1)
- BHMT2 (betaine--homocysteine S-methyltransferase 2)
- C2CD5 (C2 calcium dependent domain containing 5)
- C5 (complement C5)
- CADM4 (cell adhesion molecule 4)
- CAPN10 (calpain 10)
- CASKIN2 (CASK interacting protein 2)
- CASP6 (caspase 6)
- CBLL1 (Cbl proto-oncogene like 1)
- CCR3 (C-C motif chemokine receptor 3)
- CCZ1 (CCZ1 vacuolar protein trafficking and biogenesis associated)
- CDC14A (cell division cycle 14A)
- CDH3 (cadherin 3)
- CIZ1 (CDKN1A interacting zinc finger protein 1)
- CLEC16A (C-type lectin domain containing 16A)
- CLOCK (clock circadian regulator)
- CLTA (clathrin light chain A)
- COL1A1 (collagen type I alpha 1 chain)
- COQ8A (coenzyme Q8A)
- COTL1 (coactosin like F-actin binding protein 1)
- CUL5 (cullin 5)
- CXCL5 (C-X-C motif chemokine ligand 5)
- CYTH1 (cytohesin 1)
- DCAF11 (DDB1 and CUL4 associated factor 11)
- DGAT1 (diacylglycerol O-acyltransferase 1)
- DIMT1 (DIM1 rRNA methyltransferase and ribosome maturation factor)
- DNMT1 (DNA methyltransferase 1)
- EDA (ectodysplasin A)
- EI24 (EI24 autophagy associated transmembrane protein)
- ENTREP3 (endosomal transmembrane epsin interactor 3)
- EPS15 (epidermal growth factor receptor pathway substrate 15)
- ERG28 (ergosterol biosynthesis 28 homolog)
- FBXO9 (F-box protein 9)
- FBXW11 (F-box and WD repeat domain containing 11)
- FOSL2 (FOS like 2, AP-1 transcription factor subunit)
- FRMPD1 (FERM and PDZ domain containing 1)
- FRZB (frizzled related protein)
- GRIK1 (glutamate ionotropic receptor kainate type subunit 1)
- HSPG2 (heparan sulfate proteoglycan 2)
- IDH3A (isocitrate dehydrogenase (NAD(+)) 3 catalytic subunit alpha)
- ITGA8 (integrin subunit alpha 8)
- KCND3 (potassium voltage-gated channel subfamily D member 3)
- KLHL20 (kelch like family member 20)
- LAMP2 (lysosome associated membrane protein 2)
- LOC100170939
- MAP2K2 (mitogen-activated protein kinase kinase 2)
- MEIS3P1 (Meis homeobox 3 pseudogene 1)
- METTL4 (methyltransferase 4, N6-adenosine)
- MLLT11 (MLLT11 transcription factor 7 cofactor)
- MTMR7 (myotubularin related protein 7)
- NAXD (NAD(P)HX dehydratase)
- NBR1 (NBR1 autophagy cargo receptor)
- NCR3 (natural cytotoxicity triggering receptor 3)
- NOC2L (NOC2 like nucleolar associated transcriptional repressor)
- NOTCH1 (notch receptor 1)
- NPEPL1 (aminopeptidase like 1)
- NPHP4 (nephrocystin 4)
- P2RY14 (purinergic receptor P2Y14)
- P2RY2 (purinergic receptor P2Y2)
- PKLR (pyruvate kinase L/R)
- PLEKHH3 (pleckstrin homology, MyTH4 and FERM domain containing H3)
- PPFIBP1 (PPFIB scaffold protein 1)
- PPFIBP2 (PPFIB scaffold protein 2)
- PPIA (peptidylprolyl isomerase A)
- PTGDR (prostaglandin D2 receptor)
- RBCK1 (RANBP2-type and C3HC4-type zinc finger containing 1)
- RBM15B (RNA binding motif protein 15B)
- REEP4 (receptor accessory protein 4)
- RETREG2 (reticulophagy regulator family member 2)
- RGS5 (regulator of G protein signaling 5)
- RPA1 (replication protein A1)
- RPAP1 (RNA polymerase II associated protein 1)
- RPL18 (ribosomal protein L18)
- RREB1 (ras responsive element binding protein 1)
- SFRP1 (secreted frizzled related protein 1)
- SIKE1 (suppressor of IKBKE 1)
- SLC22A1 (solute carrier family 22 member 1)
- SNCA (synuclein alpha)
- SPATA6 (spermatogenesis associated 6)
- TAF6 (TATA-box binding protein associated factor 6)
- TALDO1 (transaldolase 1)
- TANC2 (tetratricopeptide repeat, ankyrin repeat and coiled-coil containing 2)
- TIMELESS (timeless circadian regulator)
- TRIM13 (tripartite motif containing 13)
- VWA7 (von Willebrand factor A domain containing 7)
- WBP1L (WW domain binding protein 1 like)
- ZNF407 (zinc finger protein 407)

Down-regulated or lower (73):
- ABCA5 (ATP binding cassette subfamily A member 5)
- ABCA6 (ATP binding cassette subfamily A member 6)
- ABHD5 (abhydrolase domain containing 5, lysophosphatidic acid acyltransferase)
- ADAM23 (ADAM metallopeptidase domain 23)
- AOX1 (aldehyde oxidase 1)
- AQP1 (aquaporin 1 (Colton blood group))
- ARHGAP15 (Rho GTPase activating protein 15)
- ARID4A (AT-rich interaction domain 4A)
- ARRB2 (arrestin beta 2)
- ATP6V0C (ATPase H+ transporting V0 subunit c)
- ATP6V0E2 (ATPase H+ transporting V0 subunit e2)
- ATXN2L (ataxin 2 like)
- BAZ2A (bromodomain adjacent to zinc finger domain 2A)
- BCAT2 (branched chain amino acid transaminase 2)
- BCR (BCR activator of RhoGEF and GTPase)
- BICD1 (BICD cargo adaptor 1)
- CACNB1 (calcium voltage-gated channel auxiliary subunit beta 1)
- CALM1 (calmodulin 1)
- CALY (calcyon neuron specific vesicular protein)
- CCL5 (C-C motif chemokine ligand 5)
- CCNB1 (cyclin B1)
- CCR1 (C-C motif chemokine receptor 1)
- CD164 (CD164 molecule)
- CD28 (CD28 molecule)
- CEP97 (centrosomal protein 97)
- CHD7 (chromodomain helicase DNA binding protein 7)
- CHMP1B (charged multivesicular body protein 1B)
- CLDN7 (claudin 7)
- CLEC4M (C-type lectin domain family 4 member M)
- DICER1 (dicer 1, ribonuclease III)
- DNAAF2 (dynein axonemal assembly factor 2)
- DNAL4 (dynein axonemal light chain 4)
- DNPH1 (2'-deoxynucleoside 5'-phosphate N-hydrolase 1)
- DOCK9 (dedicator of cytokinesis 9)
- DPY19L2P2 (DPY19L2 pseudogene 2)
- EHD1 (EH domain containing 1)
- EIF3G (eukaryotic translation initiation factor 3 subunit G)
- EIF4E2 (eukaryotic translation initiation factor 4E family member 2)
- EML3 (EMAP like 3)
- ETF1 (eukaryotic translation termination factor 1)
- FAM149B1 (family with sequence similarity 149 member B1)
- FAM153A (family with sequence similarity 153 member A)
- GET1 (guided entry of tail-anchored proteins factor 1)
- GHRHR (growth hormone releasing hormone receptor)
- GRTP1 (growth hormone regulated TBC protein 1)
- GYG2 (glycogenin 2)
- H4C4 (H4 clustered histone 4)
- HLA-DPA1 (major histocompatibility complex, class II, DP alpha 1)
- HLA-DRA (major histocompatibility complex, class II, DR alpha)
- HOMER2 (homer scaffold protein 2)
- INF2 (inverted formin 2)
- ITGA2B (integrin subunit alpha 2b)
- KAZN (kazrin, periplakin interacting protein)
- KCTD12 (potassium channel tetramerization domain containing 12)
- KNL1 (kinetochore scaffold 1)
- KNOP1 (lysine rich nucleolar protein 1)
- LINC01565 (long independently transcribed non-coding RNA 1565)
- LMO4 (LIM domain only 4)
- MBD1 (methyl-CpG binding domain protein 1)
- MELK (maternal embryonic leucine zipper kinase)
- MPP3 (MAGUK p55 scaffold protein 3)
- MTCL1 (microtubule crosslinking factor 1)
- NPM1 (nucleophosmin 1)
- NRG1 (neuregulin 1)
- PIK3R4 (phosphoinositide-3-kinase regulatory subunit 4)
- PRPF18 (pre-mRNA processing factor 18)
- PTPN1 (protein tyrosine phosphatase non-receptor type 1)
- RFX5 (regulatory factor X5)
- RGS10 (regulator of G protein signaling 10)
- RPS6KA1 (ribosomal protein S6 kinase A1)
- SH3BP5 (SH3 domain binding protein 5)
- XBP1 (X-box binding protein 1)
- ZNF232 (zinc finger protein 232)

Gene list: CPC014 HA1E 6H-s1042-10.0
